Organism: Homo sapiens
Source: Enrichr library LINCS L1000 Chem Pert Consensus Sigs
Set type: genes differentially expressed after treatment with a drug or compound
Resource: https://maayanlab.cloud/sigcom-lincs/#/Download

Up-regulated or higher (249):
ABLIM1, ADGRG6, ADH1B, ADRB2, AGTR1, AKR1B10, AKR7A2, ALDH1A1, ALDH1A2, ALDH3A1, ANG, ANP32E, AP2B1, APOD, ARG1, ARHGAP26, ARHGAP32, ARL6IP1, ARPP19, ATP5MC2, BCL11A, BCR, BIRC3, C1S, CARMIL1,
CASP10, CASP2, CAVIN1, CCNB2, CD38, CD48, CD81, CDK2AP1, CEACAM5, CEACAM6, CENPM, CEP170, CFB, CHIC2, CHPT1, CIAO3, CKAP4, CKS2, CLCN3, CLNS1A, COCH, COG7, CPS1, CTNNB1, CXCL1,
CXCL2, CXCL3, CXCL8, CYBRD1, DCK, DDX3Y, DMBT1, DNMBP, DUOX2, E2F2, EIF1AY, EIF5A, ELK3, EMP3, EXT2, EYA1, F2RL1, FABP5, FABP6, FAIM, FAM162A, FBLN5, FGFR4, FNDC3B, GALNT12,
GALNT7, GINS1, GMDS, GMPR, GNAI1, GNG11, GNPTAB, GPX1, GPX2, GSDME, HERC2, HLA-DQA1, HLTF, HMGB2, HNRNPL, HSBP1, IDE, IFI16, IGF2BP3, IGFBP6, IGLL1, JCHAIN, KAT6B, KDM5D, KIF14,
KIF20A, KLF2, KLHDC4, KRT14, KRT5, KRT6A, LAMC1, LAPTM4B, LAPTM5, LCN2, LGALS2, LXN, MAGEA3, MAGEA6, MAGED2, MAP2K6, MARCKS, MAT2B, MCM2, MCTP2, MED24, MEIS2, MMP1, MORF4L1, MRPL3,
MSMB, MSN, MSRB2, MT1G, MT1H, MT1HL1, MT1X, MTUS1, MUC13, MUC2, MUC5AC, MYB, MYH11, MYO5C, MZB1, NAAA, NDE1, NDN, NDUFC1, NFATC4, NFKBIE, NME1, NME4, NR2F2, NUSAP1,
NUTF2, NYNRIN, OAT, OLFM4, OXA1L, PAK1, PCLAF, PDGFRA, PDZD8, PDZK1IP1, PHACTR1, PHB2, PI3, PIGR, PIP4K2A, PJA1, PLA1A, PLA2G2A, PLAC8, PLEK2, PLXNC1, PNMA1, PPOX, PPP1R13B, PPP3CA,
PRAME, PRC1, PRDX4, PRKACB, PRKAR1A, PRPS2, PSMD10, QDPR, RARRES1, RBM3, REG1A, REG1B, RIPOR2, RNF43, ROBO1, RPL14, RPS4Y1, RRP12, S100A7, SEC23A, SELL, SERINC5, SERPINA3, SERPINB3, SERPINB4,
SFRP1, SH3BGRL, SLC22A3, SLC39A8, SMAD2, SMS, SMURF2, SNAI2, SOD2, SPINK1, SPINK2, SPINT2, SPOP, SPTBN1, SRC, SRPX, STAT3, STEAP1, STOM, TBX3, TCL1A, TCN1, TESC, TEX10, TFF3,
TGM2, TM4SF20, TM4SF4, TMC5, TMEM165, TMEM268, TMX4, TNFAIP8, TNFSF10, TRIP13, TSPAN8, TUBA1A, TYR, UBE2C, UGCG, USP9Y, VPS35, WASHC4, WDR45B, WFDC1, XK, ZBTB16, ZC3H12A, ZC3H4

Down-regulated or lower (242):
TMEM100, HLA-DQB1, MRPS16, SDC1, FUT1, TNNC1, UCP2, THBS4, ATF3, ACSL1, OBSL1, PSMB8, DUSP5, KCNE4, CLIC2, JAKMIP2, TLR4, NCALD, SIRT3, MYL1, NLGN4X, KCNK12, STC2, MX1, BCAT1,
ZMAT3, EGR2, EFHD1, SLN, CBS, FTH1, FILIP1L, IGFBP5, NOX4, SC5D, CCND1, PTPN13, NMNAT2, PDE4DIP, NES, GBP2, TUBA4A, PDLIM3, BEX1, FADS3, PPP1R3C, CCN3, RETREG1, BHLHE41, ID4,
TMSB15A, MS4A3, ZIC1, ADGRG2, UCHL1, PSAP, PSAT1, PDLIM5, EPHA3, LAP3, SCG2, EIF2S2, NEDD9, PTGS2, EEF1A2, SDC2, ESR1, RTN2, TNFRSF11B, RAB25, SNX7, FUT9, LYZ, ZFPM2, SCRG1,
ADI1, RAB20, MYOT, DPP4, SLC30A1, THEMIS2, SHB, EFEMP1, CNPY3, EGR3, PUDP, C5AR1, PAM, CTNND1, PRKCH, ADCY1, MPPED2, RCAN2, RIMBP2, SLC7A5, CEMIP, DLC1, IFI44, PRDX2, CHI3L1,
INHBE, ANOS1, PLAAT3, CA2, NELL2, CKM, FRZB, JUNB, STUB1, MYOZ2, DLD, MAFB, NDRG1, AQP3, KLHL41, LIMCH1, ASNS, DHRS2, ITGB2, SNAP25, BST2, TUFT1, ACTA1, INHBB, MEF2C,
IFIT1, CAMK2N1, ADAMTS5, DOK5, FHL1, RCAN1, ATP2A2, SH3BGR, MGAT4A, CHGB, CALB1, KRT7, LRP2, RND3, OLFML3, RAMP3, SYT1, MYOF, CAP2, AGT, CHAC1, GSTT1, PGBD5, CCNL2, TGFB2,
CRIP2, ACADVL, PLAAT1, KIAA0232, PRUNE2, VEGFA, TREM1, CX3CR1, SLC24A3, TNNC2, ASS1, RBP1, IFI44L, CA3, HSPB8, FLRT3, COBLL1, CITED2, SLC1A4, RAC2, CADM1, TGFB1, ALOX5, LPCAT1, TNNT1,
GRPEL1, SOWAHC, ISG15, BCL6, PAN2, KMO, VCAM1, CD55, ZNF83, MYL2, SUSD4, CYB5A, ABCC10, NPTX2, IFRD1, TTN, GSTM3, AGRN, SEZ6L2, CDKN1A, GNG4, SH3YL1, HBEGF, PTGER3, ARG2,
CLU, CXCL14, MYBPC1, TOX, ST6GALNAC5, PLXNB2, PPL, FCGR2A, TENM1, NPY1R, PLIN2, GREM1, DLG5, ATF4, INPP4A, ACTN2, SDC4, AMIGO2, SCEL, SLC38A1, PFKL, OLFM1, DNAJB9, SPP1, BHMT2,
MAL, SULT1C2, TRIB3, TRPS1, MPDZ, CDH6, TIMP2, MGP, CRYAB, COX7A1, TXNDC9, TENT4A, FBP1, CPVL, WNT5A, DBI, DKK2

Set: Dolasetron
